CPC004 A375 6H-wortmannin-10.0
Homo sapiens, Enrichr library LINCS L1000 Chem Pert

Set type: genes differentially expressed after treatment with a drug or compound
Resource: https://clue.io/

Up-regulated or higher (40):
EPHA3, ERAP1, HBB, CACNA1I, FSD1, ZNF787, PDIA5, ALDH9A1, AKAP13, CD47, CEP72, ELK1, BMP3, DNAH3, APPBP2, TLCD3A, ARHGAP33, PTK2B, CLEC1B, C2orf72, FBXO11, LDB1, ITIH4, TFDP1, CRADD,
CGGBP1, PSMA7, CA14, CEBPD, C1QB, IER3IP1, B9D2, GOLGB1, CRBN, GREM2, ZNHIT3, CHRNG, BLK, ATP8A1, CCKAR

Down-regulated or lower (56):
- ABCA5 (ATP binding cassette subfamily A member 5)
- ABCF2 (ATP binding cassette subfamily F member 2)
- AP3S2 (adaptor related protein complex 3 subunit sigma 2)
- APEH (acylaminoacyl-peptide hydrolase)
- ARID4B (AT-rich interaction domain 4B)
- ATP6V0C (ATPase H+ transporting V0 subunit c)
- C2CD2 (C2 calcium dependent domain containing 2)
- C6orf62 (chromosome 6 open reading frame 62)
- CCL5 (C-C motif chemokine ligand 5)
- CD163 (CD163 molecule)
- CDC16 (cell division cycle 16)
- CDK10 (cyclin dependent kinase 10)
- CLASP2 (cytoplasmic linker associated protein 2)
- CLUL1 (clusterin like 1)
- COPS7B (COP9 signalosome subunit 7B)
- COPS8 (COP9 signalosome subunit 8)
- CPOX (coproporphyrinogen oxidase)
- CYLD (CYLD lysine 63 deubiquitinase)
- DPP6 (dipeptidyl peptidase like 6)
- ECEL1 (endothelin converting enzyme like 1)
- FXYD5 (FXYD domain containing ion transport regulator 5)
- GAPDH (glyceraldehyde-3-phosphate dehydrogenase)
- GDF10 (growth differentiation factor 10)
- GRIA4 (glutamate ionotropic receptor AMPA type subunit 4)
- HAUS7 (HAUS augmin like complex subunit 7)
- HSPH1 (heat shock protein family H (Hsp110) member 1)
- HTR3A (5-hydroxytryptamine receptor 3A)
- HUS1 (HUS1 checkpoint clamp component)
- HYOU1 (hypoxia up-regulated 1)
- IFT74 (intraflagellar transport 74)
- IGFBP1 (insulin like growth factor binding protein 1)
- IGHM (immunoglobulin heavy constant mu)
- KIF18B (kinesin family member 18B)
- MELK (maternal embryonic leucine zipper kinase)
- MPP3 (MAGUK p55 scaffold protein 3)
- MPZL1 (myelin protein zero like 1)
- NOP14-AS1 (NOP14 antisense RNA 1)
- NPEPL1 (aminopeptidase like 1)
- PAFAH1B3 (platelet activating factor acetylhydrolase 1b catalytic subunit 3)
- PHGDH (phosphoglycerate dehydrogenase)
- PKLR (pyruvate kinase L/R)
- PPP2R5D (protein phosphatase 2 regulatory subunit B'delta)
- REEP4 (receptor accessory protein 4)
- RFX5 (regulatory factor X5)
- RPA1 (replication protein A1)
- RPL18 (ribosomal protein L18)
- RREB1 (ras responsive element binding protein 1)
- SLC35F2 (solute carrier family 35 member F2)
- SOX11 (SRY-box transcription factor 11)
- TAPBPL (TAP binding protein like)
- TIMELESS (timeless circadian regulator)
- TIMM9 (translocase of inner mitochondrial membrane 9)
- TSPAN4 (tetraspanin 4)
- WNT7A (Wnt family member 7A)
- WSB2 (WD repeat and SOCS box containing 2)
- ZNF586 (zinc finger protein 586)
